Extensive Supporting Mitotic Cochlea GSE86204 2
Mus musculus, Enrichr library RNAseq Automatic GEO Signatures Mouse

Study: GSE86204
Set type: genes differentially expressed between conditions of a GEO RNA-seq study

Up-regulated or higher (250):
Lnx2, Cdx1, Gpc2, Cpm, 9330159F19Rik, Cryab, Cdk1, Cdr2, Il33, Vcan, Ccr7, Lgr6, Sat1, Edaradd, Inpp4b, Esyt3, Slc4a11, Tgfb2, Rangap1, Satb1, Cygb, Glns-ps1, Svopl, Gad1, Dkk4,
Spink10, Scrn1, Slc41a2, Lypd1, St8sia6, Clec14a, Sema4f, Eddm13, Edar, Tgif1, Stra6, Hddc2, Lcorl, Lratd1, Evx1, Wnt10a, Col25a1, Slc1a4, Ido2, Dtd1, Nrxn3, Tcf7, Dsc3, Tom1l1, Slc16a10,
Trdv2-1, Ror2, Ror1, Ccnd1, Spock2, Sp6, Cyp1b1, Plagl2, Kitl, Gpr55, Cachd1, Ivl, Rbpms, Prr15l, Dpp6, Phlda1, Pglyrp4, Tgfbi, Amigo2, Fgf4, Sv2b, Mmp7, Cxcr4, Osm, Ccdc80, Trim29,
Lmo2, 4933407L21Rik, Ret, Fkbp5, Pglyrp1, Il1r1, Il17rd, Klkb1, Gjb5, Scmh1, Bdnf, Kdm3a, Runx1, Ccl21a, Hs3st3b1, Prcd, B4galt5, Clec18a, Lhfpl2, Armh4, Tpd52l1, Zpld2, Cbln2, Peg3, Stra6l,
Klhl5, Slc25a32, Dusp6, Spo11, Pex5l, Zim1, Mfsd2a, Lce6a, Izumo1r, Hmgcs2, Mylk2, Prss56, 2310030G06Rik, Lgr5, Mapk15, Bach2, Arid4a, Dapk2, St8sia2, Ccer2, Trim16, Emcn, Slc7a8, GM17732, Cbln1,
Nmral1, St8sia1, Lypd6b, Rbp1, Mylk4, Dact1, Kcng1, Nkd2, Adgrg2, Ajap1, S100a4, Scn3a, Erich3, Plk3, Nav2, Ccdc141, Med4, Rnase12, Kcnq5, Slc16a2, Nr1h3, Cym, Hpdl, Etv4, Ptpro,
Sinhcaf, Hrk, Sstr1, Enc1, Higd1c, Vegfd, Mixl1, Osmr, Plat, Pgm2l1, Rpl30-ps9, Smoc2, Axin2, Lpin2, F13a1, Adtrp, Gm2427, Chrnd, Ism1, Pcdh8, Fgd6, Errfi1, Spry4, Mst1r, Daam1,
Tbc1d9, Rnf149, Olfm5, Cdh2, Slc7a3, Fhod3, Clic6, Ntmt2, Ctnnbl1, Tmcc3, Rasd2, Extl1, Npl, Stx1a, Sp5, Fgf3, Slc38a4, Stmn1, Tph2, Otol1, Wnt9b, Pdlim5, Prodh, Ccnb1, Tprg1,
Alx3, Fndc1, Gm6166, Fbxw10, Nell1, Atp10a, Man2a1, Ascl4, Gabrg3, Baz1a, Adamts18, Msrb2, Cks2, Tigd4, Dock11, Tenm2, Anks1b, Vcam1, Ak4, Krt23, Acox2, Ptgir, Brip1, Rdh10, Focad,
Fut2, Mpg, Gpld1, Mgp, Esr1, Rpl5, Htr4, Elf5, Rmdn2, Glul, Pbk, Cib3, Mybpc1, Ube2c, Aldh1a3, Rragd, Wnt6, Ehf, Tcf4, Rxfp2, Txnrd1, Usp20, Myot, Rgs2

Down-regulated or lower (250):
Ntn1, Hexa, Adcy1, Fxyd1, Iyd, Efna1, Cobl, Synm, Cap2, Gfra1, Oxct1, Cldn23, Upp1, Kif26b, Col4a3, Sox6, S1pr1, F2rl1, Zpld1, Slc6a1, Otoa, Galr1, Bmp6, Fxyd6, Gm12754,
Negr1, Pxylp1, Slc20a1, Nrcam, Nrp2, Ttyh1, Cntnap3, S100a1, Stox1, Igf2, Rell1, Meltf, Ppp2r2b, Crhr1, Gbp10, Anxa5, Eeig2, Atp1b2, Pde1b, Fndc7, Gipc2, Slc22a3, Pcyox1l, Tceal3, Fzd9,
Prnd, B3gnt5, P2ry1, Cav1, Dgat2, Spire2, Tspan8, Tppp3, Aard, Cyp26b1, Abi3bp, Mmp11, Card14, Slc6a14, Slc35f1, Itgbl1, Pkd2l1, Dock5, Plac9, Nqo1, Dgkb, Stum, Rbm24, Scara3, Cavin1,
Gbp11, Fam81a, Hsd17b11, Tnnt1, Entpd3, Slc43a2, Mdk, Pcolce2, Trp53i11, Tmem132b, Dipk1c, Eda, Mapkapk3, Notch1, Ppp1r1a, Fgfr2, Xkr4, Kcnb2, Gm2a, Lrrc75b, Gdf6, Pdxk, Entrep1, Col4a4, Ar,
Myzap, Tdh, Cpxm2, Sms, Ntn4, Vash2, Prdm12, Zc3h12d, Nin, Kif21a, Lfng, Gpr45, Pcsk2, Sfrp2, Adamts15, 6030498E09Rik, Mid1ip1, 4930523C07Rik, Pole, Rasl10b, Cntn4, Adamts3, Gap43, Cacna2d2, Srgap3,
Enpp5, Gsn, Nr3c1, Trh, Nppc, Aldh3a1, Lpo, Asrgl1, Slc51a, Dio2, Rxfp3, Klf5, Socs2, Cdkn1b, Cavin2, Nrgn, Chrdl1, Igdcc4, Slc25a35, Wscd2, Adgrg6, Cntn1, Cadps2, Tspan18, Nnat,
Rflnb, Sspn, Rasl11b, Ecel1, Cdh8, Lox, Vill, Lbh, Rgs6, Dpp4, Plet1, Hcn4, Tnfrsf23, Septin5, Lsamp, Prss3, Rab3b, Hes5, Frmd3, Tceal6, Snai3, Aldh4a1, Cxadr, Neurl1b, Igfbp3,
Eva1a, Adam23, Frrs1l, Myo5b, Cimip4, S100b, Pipox, Olfm2, Mettl24, Uchl1, Klhl14, Net1, Grin2b, Chrnb4, Ackr3, Syt1, Nav3, Slc25a18, Pdk1, Aldh1a2, Grem2, Acp5, Hey1, Spns2, F12,
Adamts16, Tmprss6, Anxa2, Tectb, Hsd17b6, Cited1, Tmem74b, Otor, Mkx, Arrdc3, Spats2l, Carhsp1, Lrpap1, Tbx3, Fabp5, Sfrp1, Rbpj-ps3, Chrna3, Sack1g, Fgf14, Gm16531, Egfr, Pdzd2, Mgat3, Kcnk3,
Nckap5, Sgsm2, AU021092, Jcad, Pitpnm3, Lap3, Grid2, G6pdx, Pla2r1, Scin, Pla2g4d, Pla2g4e, Ano1, Heyl, Tmem221, Tmem117, Ca14, Gng11, Gcsh, Shroom1, Crb2, Nfe2, Tll1, Shisa9, Kazald1
